Organism: Homo sapiens
Source: Enrichr library LINCS L1000 Chem Pert
Set type: genes differentially expressed after treatment with a drug or compound
Resource: https://clue.io/

Up-regulated or higher (51):
- ACOX1 (acyl-CoA oxidase 1)
- AFF1 (ALF transcription elongation factor 1)
- AP1S1 (adaptor related protein complex 1 subunit sigma 1)
- ATP6V0C (ATPase H+ transporting V0 subunit c)
- ATP6V0E1 (ATPase H+ transporting V0 subunit e1)
- ATXN1 (ataxin 1)
- BEX4 (brain expressed X-linked 4)
- CACYBP (calcyclin binding protein)
- CAPN1 (calpain 1)
- CCNA2 (cyclin A2)
- CD6 (CD6 molecule)
- CDC45 (cell division cycle 45)
- CDH4 (cadherin 4)
- CHD5 (chromodomain helicase DNA binding protein 5)
- CHRDL1 (chordin like 1)
- CIZ1 (CDKN1A interacting zinc finger protein 1)
- CLASP2 (cytoplasmic linker associated protein 2)
- CLPX (caseinolytic mitochondrial matrix peptidase chaperone subunit X)
- CLTA (clathrin light chain A)
- CMAS (cytidine monophosphate N-acetylneuraminic acid synthetase)
- COX7A2 (cytochrome c oxidase subunit 7A2)
- COX7B (cytochrome c oxidase subunit 7B)
- CRY2 (cryptochrome circadian regulator 2)
- DHX9 (DExH-box helicase 9)
- DSG2 (desmoglein 2)
- DSTNP2 (DSTN pseudogene 2)
- ECD (ecdysoneless cell cycle regulator)
- ELAVL1 (ELAV like RNA binding protein 1)
- ELP4 (elongator acetyltransferase complex subunit 4)
- EP400 (E1A binding protein p400)
- ERBB3 (erb-b2 receptor tyrosine kinase 3)
- ERG28 (ergosterol biosynthesis 28 homolog)
- FRS2 (fibroblast growth factor receptor substrate 2)
- GAR1 (GAR1 ribonucleoprotein)
- GJD2 (gap junction protein delta 2)
- GNAI2 (G protein subunit alpha i2)
- GNB5 (G protein subunit beta 5)
- GYS1 (glycogen synthase 1)
- HEMK1 (HemK methyltransferase 1, mitochondrial release factors N(5)-glutamine)
- IDUA (alpha-L-iduronidase)
- KAZALD1 (Kazal type serine peptidase inhibitor domain 1)
- L1CAM (L1 cell adhesion molecule)
- MFNG (MFNG O-fucosylpeptide 3-beta-N-acetylglucosaminyltransferase)
- NAXD (NAD(P)HX dehydratase)
- NOTCH1 (notch receptor 1)
- NPAS2 (neuronal PAS domain protein 2)
- NRSN2 (neurensin 2)
- NRTN (neurturin)
- OXA1L (OXA1L mitochondrial inner membrane insertase)
- PTK2B (protein tyrosine kinase 2 beta)
- RENBP (renin binding protein)

Down-regulated or lower (50):
- ACKR1 (atypical chemokine receptor 1 (Duffy blood group))
- AIF1 (allograft inflammatory factor 1)
- AKR1B1 (aldo-keto reductase family 1 member B)
- AKT1 (AKT serine/threonine kinase 1)
- ANKRA2 (ankyrin repeat family A member 2)
- ARID5B (AT-rich interaction domain 5B)
- ASIC2 (acid sensing ion channel subunit 2)
- ASPH (aspartate beta-hydroxylase)
- ATP2B1 (ATPase plasma membrane Ca2+ transporting 1)
- ATP2B2 (ATPase plasma membrane Ca2+ transporting 2)
- BAZ2A (bromodomain adjacent to zinc finger domain 2A)
- BSPRY (B-box and SPRY domain containing)
- C11orf71 (chromosome 11 open reading frame 71)
- CALM1 (calmodulin 1)
- CALU (calumenin)
- CDC40 (cell division cycle 40)
- CDKN2D (cyclin dependent kinase inhibitor 2D)
- CHI3L1 (chitinase 3 like 1)
- CHMP1B (charged multivesicular body protein 1B)
- CLDN7 (claudin 7)
- CTBP2 (C-terminal binding protein 2)
- DLEC1 (DLEC1 cilia and flagella associated protein)
- DPP6 (dipeptidyl peptidase like 6)
- EIF4E2 (eukaryotic translation initiation factor 4E family member 2)
- FBXO9 (F-box protein 9)
- GRM2 (glutamate metabotropic receptor 2)
- GTSE1 (G2 and S-phase expressed 1)
- HLA-DMA (major histocompatibility complex, class II, DM alpha)
- HOMER2 (homer scaffold protein 2)
- ITCH (itchy E3 ubiquitin protein ligase)
- KLF9 (KLF transcription factor 9)
- KLHL21 (kelch like family member 21)
- LINC01565 (long independently transcribed non-coding RNA 1565)
- LPGAT1 (lysophosphatidylglycerol acyltransferase 1)
- NCK2 (NCK adaptor protein 2)
- NOLC1 (nucleolar and coiled-body phosphoprotein 1)
- NOX4 (NADPH oxidase 4)
- POP4 (POP4 ribonuclease P/MRP subunit)
- PTPN1 (protein tyrosine phosphatase non-receptor type 1)
- RGS2 (regulator of G protein signaling 2)
- SH3BP5 (SH3 domain binding protein 5)
- SMNDC1 (survival motor neuron domain containing 1)
- SYK (spleen associated tyrosine kinase)
- TAFAZZIN (tafazzin, phospholipid-lysophospholipid transacylase)
- TMEM109 (transmembrane protein 109)
- TSKU (tsukushi, small leucine rich proteoglycan)
- URI1 (URI1 prefoldin like chaperone)
- XBP1 (X-box binding protein 1)
- ZNF821 (zinc finger protein 821)
- ZNF83 (zinc finger protein 83)

Gene set: CPC004 HA1E 6H-sertraline hydrochloride-10.0
